CPC014 SKB 24H-ei-189-10.0
Homo sapiens, Enrichr library LINCS L1000 Chem Pert

Set type: genes differentially expressed after treatment with a drug or compound
Resource: https://clue.io/

Up-regulated or higher (13):
- LSM14A (LSM14A mRNA processing body assembly factor)
- AAGAB (alpha and gamma adaptin binding protein)
- COL19A1 (collagen type XIX alpha 1 chain)
- ATXN7L1 (ataxin 7 like 1)
- ATP6V0E1 (ATPase H+ transporting V0 subunit e1)
- BCLAF1 (BCL2 associated transcription factor 1)
- ASMT (acetylserotonin O-methyltransferase)
- ATP2B1 (ATPase plasma membrane Ca2+ transporting 1)
- ARHGAP28 (Rho GTPase activating protein 28)
- EIF1B (eukaryotic translation initiation factor 1B)
- ASGR2 (asialoglycoprotein receptor 2)
- BABAM2 (BRISC and BRCA1 A complex member 2)
- HEMK1 (HemK methyltransferase 1, mitochondrial release factors N(5)-glutamine)

Down-regulated or lower (30):
- BMAL1 (basic helix-loop-helix ARNT like 1)
- TOMM34 (translocase of outer mitochondrial membrane 34)
- AGER (advanced glycosylation end-product specific receptor)
- ZNF83 (zinc finger protein 83)
- NR0B2 (nuclear receptor subfamily 0 group B member 2)
- CDK10 (cyclin dependent kinase 10)
- GATA2 (GATA binding protein 2)
- TJAP1 (tight junction associated protein 1)
- TCEAL4 (transcription elongation factor A like 4)
- GRK6 (G protein-coupled receptor kinase 6)
- MPZL1 (myelin protein zero like 1)
- ECEL1 (endothelin converting enzyme like 1)
- HUS1 (HUS1 checkpoint clamp component)
- ZNF821 (zinc finger protein 821)
- PRDM2 (PR/SET domain 2)
- KCNMA1 (potassium calcium-activated channel subfamily M alpha 1)
- OR10J1 (olfactory receptor family 10 subfamily J member 1)
- HUNK (hormonally up-regulated Neu-associated kinase)
- NQO2 (N-ribosyldihydronicotinamide:quinone dehydrogenase 2)
- PPP1R7 (protein phosphatase 1 regulatory subunit 7)
- PTMA (prothymosin alpha)
- RFX1 (regulatory factor X1)
- DNMT1 (DNA methyltransferase 1)
- SFRP1 (secreted frizzled related protein 1)
- PEX11A (peroxisomal biogenesis factor 11 alpha)
- MLN (motilin)
- KLHL9 (kelch like family member 9)
- CERS4 (ceramide synthase 4)
- IL6ST (interleukin 6 cytokine family signal transducer)
- ZNF329 (zinc finger protein 329)
